CREM KO MOUSE GSE29592 CREEDSID GENE 2558 DOWN
Mus musculus (genes given as human orthologs), ChEA3 benchmark signatures

Content: genes that go down after a single transcription factor is knocked out, knocked down or overexpressed (GEO study)

Genes (210):
ABCA6, ABHD2, ABR, ACAN, ACE2, ACSBG1, ADAMTS1, ADIPOQ, AFAP1L2, AFG2A, AGO1, AMOTL2, ARPC5, ATP1B2, BAG3, BANP, BCAN, BRMS1L, CACNA1H, CAPG, CBX4, CCDC117, CCL3, CCN1, CD163,
CD38, CDHR5, CEMIP2, CFD, CHAMP1, CHKA, CHST11, CNN2, CPA4, CPOX, CTPS1, CXCL14, CXCR4, CYP17A1, CYP2E1, DACT1, DCP1A, DDIT4, DNAJA1, DNAJB1, DOCK1, ECM2, EFHD1, EGFL6, EID1,
ELMO1, EPHA2, ERO1B, ETS2, EXOC1, F13A1, FAT1, FKBP14, FKBP5, FRMD6, GABRG2, GADD45B, GATA1, GATA3, GEM, GIMAP4, GJD2, GLB1L3, GLDN, GPR137B, GPRC5B, GRK5, GSPT2, GTF3C2, GTF3C4,
HAO2, HEATR1, HOXB8, HSPA1B, HSPH1, IER5, IGF2R, IGFBP5, IL1B, ITGA9, ITGAX, JAM3, JUN, KCNK1, KLHDC8A, KLHL23, KLHL29, KNOP1, LAMA1, LATS2, LUM, MAB21L2, MAMDC2, MANSC1, MAPT,
MCM3, MCM6, MEST, MIR369, MIR377, MPEG1, MTRR, MYCN, MYO19, NEK5, NEURL1B, NIBAN1, NPY1R, NR4A1, NT5C1A, NT5DC3, NT5E, NUDT11, OCA2, OLFML2A, OSGIN1, OTUD1, P4HA1, PAQR8, PER2,
PHOSPHO2, PHOX2B, PIGH, PIM1, PIP5K1B, PLA2G2F, PLA2G5, PLCL2, PLK2, POLH, PPP1R17, PPP1R21, PRCP, PRRG3, PSAT1, PTGIS, PTN, PTTG1, QTRT2, RAB27A, RAB6B, RAI2, RIT2, RRAGB, RRAGD,
RRAS2, RSPO3, RTN4RL1, SCUBE3, SDE2, SERPINA6, SFRP1, SH2D4A, SHH, SIK1, SIMC1, SLC25A37, SLC38A1, SLC39A6, SLC40A1, SLC41A1, SLC41A3, SLC45A3, SLC7A1, SLC7A5, SLIT1, SNORD14E, SNORD37, SNX6, SPART,
SPATA13, SPECC1L, SPIN1, SRD5A1, SRSF3, STEAP1, STX7, SUSD3, SYTL4, TACR2, TAF1A, TBX3, TCAF2, TEX30, TGFB3, THBS1, THUMPD3, TMEM200A, TMEM255A, TMEM45B, TNNT2, TRA2B, TRIB2, UBLCP1, UBR7,
UCHL1, UCP1, UGCG, URB2, USPL1, VAT1L, VEGFA, VNN1, WEE1, WWC1
